Organism: Homo sapiens
Source: CM4AI KOLF21J CRISPRi Gene Perturbation Atlas, Harmonizome

Up-regulated genes (285):
ABCG5, ABTB3, ACER1, ACSS3, ACTL8, ADAT3, ADH1A, AKR1C2, ALS2CL, AMH, AMHR2, ANKFN1, ANKRD53, ANLN, ANXA11, APOBEC3H, ARL13A, ARL8A, ARMC9, ASAP2, ASB18, ASB5, ATP2B1, AVP, AZGP1,
B3GNT8, BAHCC1, BCAR3, BEAN1, BNIP5, C16orf78, C1orf146, C1QL4, C8orf48, C8orf90, C9, CA10, CACNG6, CAGE1, CAPS2, CCN3, CCNI2, CD48, CD6, CDC7, CDK3, CELF2, CELF5, CENPB, CENPW,
CFAP206, CFAP53, CFB, CFP, CHIT1, CHTF8, CLDN9, CLK4, CNPY3, CNTN5, COPZ2, COX5A, COX7A1, CPZ, CRHR1, CSF1R, CSTA, CTAGE4, CTSS, CTTNBP2, CYP2A13, DACH1, DAND5, DCAF12L2, DES,
DLG4, DLX4, DNAI7, DRC5, DUSP15, EDN1, EHD4, EID2B, ELFN2, ELL3, ELMO3, ERICH6, EXOC3L1, EXOC8, F11, F7, F8A2, FAM229A, FAM229B, FAM3D, FAM9B, FARP1, FBXL7, FBXO15, FGF7,
FMOD, FNDC3B, FOSB, FPR2, FUCA2, GABRR3, GBX2, GFY, GON4L, GPAT3, GPR179, GPR27, GPRASP3, GRIN3A, GUCY2D, HLA-DMB, HNF1B, HOMER2, HSBP1L1, HSD17B13, HSF1, IDNK, IGFL2, IKBKB, IL16,
IL23R, IL31RA, IL33, IL5RA, IMPG2, INSL6, KCNA3, KCNJ9, KISS1, KLF12, KLHL1, KRTAP13-4, KXD1, LDHAL6A, LDHC, LHX4, LILRA1, LIN54, LIPH, LIPI, LMO1, LOC124906010, LTC4S, MAGEB17, MAGED4B,
MARCOL, MBOAT7, MCHR1, METTL21C, METTL25, MFAP1, MISP3, MMP3, MOV10L1, MPP4, MRE11, MROH6, MRPL16, MTTP, MUC16, NCMAP, NDUFB10, NELFCD, NEUROG3, NOP53, NOP56, NRL, OPRL1, OR2AG1, OR2AG2,
OR52P1, OSTN, OVCH2, PAEP, PAX4, PCDHGA7, PCSK5, PDE7B, PDF, PDS5B, PHACTR2, PHF6, PHYHIPL, PI15, PIK3C2G, PKP1, PLAAT4, PLB1, PLCZ1, PLGLB1, PNMT, POLN, POLR2E, POU3F3, PRDM16,
PRSS3, PRSS41, PSMC4, PSMD8, PTX3, PYCARD, RAG1, RASGRP2, RBM46, RDH16, RERE, RGS11, RHBG, RIMKLB, RPA4, RSPH1, RSPH6A, SAMD15, SAP25, SCARF2, SCN10A, SCUBE2, SDS, SEC22B, SELENOH,
SERPINE3, SFRP5, SFTPD, SH3BGRL2, SH3BP5L, SLAMF1, SLC17A7, SLC22A16, SLC35G5, SLC38A8, SLC60A1, SLC6A1, SLC9A9, SMIM45, SP3, SPA17, SPAG6, SPATA22, SPDYE11, SPDYE6, SPEF1, SPINK9, SPMIP9, SPP2, ST3GAL2,
STMND1, STYXL2, SYCP3, SYTL4, TCAP, TEX12, TEX36, THSD7A, TIGD6, TMC2, TMED6, TMEM139, TMEM213, TMEM217, TMEM86B, TMPRSS15, TREML1, TRIM63, TRIM7, TSLIG1, TTC22, TTLL1, TUBA4B, TXNDC16, UPK3B,
UROC1, VCAM1, VPS28, ZFYVE27, ZNF215, ZNF383, ZNF446, ZNF536, ZNF608, ZNF80

Silenced gene: LUC7L3
